Gene set: TFAP2E
Species: Homo sapiens
Database: Harmonizome dataset CM4AI KOLF21J CRISPRi Gene Perturbation Atlas
Description: transcription factor AP-2 epsilon (activating enhancer binding protein 2 epsilon).  (NCBI Entrez Gene Database, 339488)
Set type: gene perturbation
Association: gene-gene perturbation associations by differential expression of gene A following perturbation of gene B
Measurement: gene expression by RNA-seq

Increased expression (221):
YIPF7, TXLNB, ANGPTL4, NUDT18, CPA2, FAM43B, FAM25A, ARHGAP9, ADIRF, SLC16A8, NPSR1, SGPP2, LCP2, MMP3, CTSS, CIMAP2, KLHL35, THEMIS, NIPSNAP3B, LDHC, ADTRP, MUC5B, GDNF, WDR87, GPR52,
IZUMO3, CX3CL1, TM4SF20, AZGP1, CXorf65, RRP12, ASB10, ACAT1, RAD21L1, CYP26A1, OR4D9, HMX3, ETV2, CSNK2A3, CRYAA, PRR22, BFSP2, DAAM2, SLC23A3, FHL5, BRINP2, TRPV6, MDFIC, UBA7, KCNE4,
DLX4, ZNF155, TDO2, CD5, ACKR5, TMIGD1, STX11, F11R, TMPRSS4, KDM4B, F5, CCDC42, DLK1, PRG4, CNEP1R1, OR9H1, TEX51, LITAFD, ADAMTSL4-AS2, C8orf90, CALHM4, LHFPL7, FYB1, H3-5, GIPC3,
PCDHGC5, PXDC1, GDF6, VIP, ARL5C, SLFN14, GGTLC2, CD300LG, RLBP1, RPL36A, FPR1, RNF151, TEX101, AMBP, C7orf57, CLDN22, MC1R, SH3TC1, GZMM, OR2A14, MSX2, MSX1, SCN10A, GJA4, FOSB,
CDHR5, KLF1, SLC52A1, TDRD10, C11orf16, AKNAD1, SLC11A1, CGB2, ADAMDEC1, BTNL8, CPO, ERMN, EBF2, GFI1B, CEBPE, TNR, OTC, SYNE3, NUPR1, PRR23A, SERPINA9, PGR, CD27, CYP2D6, OR13G1,
KLHDC1, FAM151A, PHACTR3, CFI, NT5C1B, SDS, FBXO47, ZFP92, IGF2, PRPH, VSTM1, TG, ITGAM, DLX2, ART4, CLCF1, SLITRK1, MT1M, TLCD2, ITPKA, CD33, NCAPG, NPC1L1, CLCNKA, NLRP6,
SLCO1C1, LPA, TTC36, PPP1R3C, KCNK15, FADS6, PPP1R3A, BTBD19, LIN28A, IL23R, IFITM10, GPT, LHX6, PODN, PRSS57, NOA1, PSD4, RIGI, ZFP69B, PDS5B, AP5S1, CLUL1, SLC9A7, PLAUR, TMPRSS11E,
HTR1B, MAD2L1BP, FMN2, ADGRG6, SLC17A9, IL10RB, S100A2, CYP2F1, DNAL1, TMEM135, SLC16A2, TNFSF12, MAGEE1, APOA1, GPSM1, PPIA, VEGFB, SIRPA, RPS21-DT, SEC23B, KPTN, HASPIN, P4HA3, MORC2, PIP4K2A,
FAM131A, ZNF232, DYSF, DRC10, NLRC4, CEP128, ATOX1, FAM219B, FBXL12, DDX17, ARL9, RELA, UPF1, PET100, CTSC, ZNF678, SHQ1, NLGN1, NIPSNAP2, RWDD2A, ATOSA

Decreased expression (85):
C2CD4C, SPOCD1, B9D1, SDF2L1, NECAB2, GAL3ST3, CCT6A, ZNF804A, CBR3, SPDYE2B, UNC5A, MECP2, HSD11B1, SZRD1, SEMA7A, TAB3, NCAN, LINGO3, RAG2, FGF9, FMO3, MYO16, SLC44A4, OVOL1, CCNP,
GJA5, SLC23A1, ZDHHC4, HES4, FAM167A, ADAMTSL2, RUFY4, KCNK2, EBF3, RASGRP3, ZCCHC18, UTS2B, SPATA32, KLHL10, QRFP, SLC24A5, PSORS1C1, IGFBP4, TENT4A, HMGXB3, BRD4, ASNS, FLT3, NPAT, PPP2R3B,
ATP5F1B, ESRP1, SLC35F2, POLR3C, HCFC1R1, RGN, LYRM4, ADGRB1, ABCC8, DPPA2, TIFA, RAB4B, DOCK8, PARK7, ETF1, TMEM107, SEMA4B, ACOT6, DENND6B, IDUA, HEXD, IKZF5, HILPDA, CAMK4, CCDC63,
LRIG3, ANGPT1, DNAI1, C9orf78, NIBAN2, SRP14, CALCOCO1, PCYT2, OSMR, APCDD1
